Organism: Homo sapiens
Source: Enrichr library RummaGEO DrugPerturbations 2025
Set type: genes differentially expressed after treatment with a drug or compound
Resource: https://rummageo.com/

Up-regulated or higher (1773):
PLCG2, MYO1E, STK38L, SNX20, KBTBD11, ZNF280B, TERT, IQCK, PRKCD, NPW, SYT4, MRS2, HACD4, ARPC4-TTLL3, ALDH2, COL26A1, ALOX15B, SYNJ2BP, PLEKHG2, DENND1C, RPL22, SHKBP1, DMXL2, RCC2, ADGRG3,
LLGL1, TBC1D8, HCLS1, SDHC, TOR1AIP1, ACOX3, CD79B, ABHD15, ACOT2, NETO2, NDUFV2, PNPLA3, SMYD2, LRP5, SELENOW, EFHD2, NCF4, ZNF385A, ZNF106, HMGN2, SPNS2, IQGAP1, UNC119, TIRAP, CSNK1G2,
ZC3H12C, CD7, TMEM94, PRMT1, MYOF, FNDC3A, SFMBT2, RALGAPA2, YARS2, APBB1IP, MYO1B, SPATA6, HELB, MAP3K3, LDLRAD4, ITGA5, TBC1D9B, ARL6IP4, TMEM200A, RNF166, FAM174A, IL3RA, TRIM65, MDFIC, MYBBP1A,
SAMHD1, GGH, FGFR2, CIMAP1B, FAM161A, STAMBPL1, FKBP1A, APP, RASSF2, ALDH18A1, ZNF395, GP6, SLC25A12, SPATS2, PLEKHO1, MOGAT2, ARHGEF16, HOOK3, RPS14, TAFA2, LARS2, GNAI2, NSF, RPL10A, HADHB,
TNFRSF18, SRGN, MFAP2, EML4, SASH3, GIT2, HMGA2, GPR27, IRAG2, RHOBTB2, ZMIZ1, MARS2, RELT, GRAMD1A, EXD2, QARS1, ANO8, ERCC1, INPP5A, GMFG, KRABD3, IQGAP3, KIF2A, PFKP, RHOA,
TRIM16, TCTN3, TSPAN4, ARPP19, DBNDD2, B4GALT6, FNDC3B, ZNF101, OCIAD2, ZNF286A, ECHDC3, SNRNP25, DIAPH2, CDK2AP1, CD1E, DDOST, DZIP1, RACK1, SH3RF3, ZNF516, BCKDK, YEATS2, ENPP2, GMIP, COPB1,
TIFA, CYRIB, WDFY4, RAPGEF1, NOTCH2NLC, SNCG, ARHGAP32, ABR, CD72, ACY3, CORO1A, CACNB4, FGF11, TNFSF12-TNFSF13, RCN1, PATZ1, ARPIN-AP3S2, ADPGK, HSD17B4, ARHGEF18, SUB1, CHD3, ZNF443, NCK2, TLR1,
UBASH3B, TM6SF1, H2AZ1, RASSF3, BMAL2, CPLANE1, FAM107B, PYGL, SLC39A9, LIN28B, ELMO1, COTL1, RTKN, SPTAN1, SLC16A2, TMED2, MECOM, CALHM2, MYADM, BIN1, PDGFRB, ALPK1, GNG10, EIF3E, TBX3,
ZNF334, SEPSECS, ADA2, NTHL1, RPS6KA4, TRAF3IP3, PTPRCAP, MGST1, SPINT2, THAP4, RYR1, KHDRBS2, SLC22A15, CFP, SUMF2, HLX, MTA1, RGL2, PRTG, PARL, USP28, NKD1, OSBPL5, RHOF, ITGAE,
IL10RB, E2F5, SCIMP, CAMSAP2, ETHE1, HIPK2, SLC25A22, TEAD2, SPIN3, HACL2, TMEM71, SLC39A14, SAPCD2, HCK, CTDSPL, SLC39A1, GPR132, RPL7A, NIT2, CD84, WDFY3, DGKZ, RAB4A, FZD9, HLA-DRB3,
PKP2, PDIA4, P3H4, MMRN2, CRYGD, DICER1, DESI2, DUSP9, SNTB1, IL21R, DDAH2, CCDC102A, HOOK2, CSNK1E, NDC1, ASPNAT, ARPC2, AHRR, FAM81A, LRPAP1, PLXNB1, CTHRC1, MRTFA, DSG2, HADH,
PIWIL4, SNAI3, CDCA7L, RXFP1, PRKAR2A, SRD5A1, AGAP3, TUFM, GDI2, KLHL13, SDF4, ADAMTS10, AK1, GOLPH3, PIGX, PLSCR3, NCF2, PGAM4, PECAM1, STYXL2, HTR7, IGF2BP1, TGFBR2, VASH1, CKAP4,
AMER1, MRPL10, GATD3, BTBD3, TBC1D1, EPB41L2, PRR13, ARHGEF17, DCTD, EVC, TIPE2, SERPINB6, SLC9A7, RGS18, FBXO17, PPP1R3C, FLYWCH2, TM7SF3, FKBP7, DOK1, PLBD1, EXD3, ESYT2, RCSD1, PIEZO2,
STAC3, RABEP2, SLC25A6, SLC4A2, FLVCR2, RHOG, CD74, AGK, SULT1A1, SLC27A3, PALM, GNA15, URI1, SLC35F2, PJA2, PRKAR1A, SOCS3, NME6, COLGALT1, NHERF1, WNT5B, CIITA, CHLSN, CHCHD7, APMAP,
THEMIS2, TM4SF1, ATP5MC3, DFFA, DYRK2, SCAMP1, CAND1, ITPRIPL2, TRIM64B, METTL26, HLA-DRA, MACROH2A1, EEF1AKMT1, CLEC7A, EBPL, LAPTM4B, LRRC1, SH3BP1, CCDC85A, MRPS26, RUNX1, VAMP8, EPX, TLR7, TGIF2,
IPCEF1, DENND11, EGFL7, PCNX1, RPL23, PKM, GNB5, QSOX1, MRC1, GXYLT2, PARP10, ANKS6, ACOD1, NCLN, RPS18, PCNX2, KDM2B, ALOX5, FZD2, GNB4, SLX4IP, PPA1, BEND5, MESD, DNAJB14,
AKR7A2, ADAM15, C1orf216, PPP1R14A, PNMA3, OAS3, RPL37, ROBO3, FUT4, EDC4, SH3TC1, STAU2, POMGNT1, ZFP82, EIF3L, MLLT6, CECR2, H4C15, PDCD11, PKN2, SMPD2, HMG20A, GTF2H2C_2, ITPR1, PDHB,
PSMA3, ARL3, PABPC4L, NICOL1, CALHM6, EFEMP2, CARD16, PRG2, WDR54, PCYOX1L, HDAC9, LIMD2, BEX3, RCC1, GIPC3, GRID1, NEK6, CACNA2D3, AMACR, AGPAT2, PRSS57, OXER1, UXT, MPG, INPP1,
CCDC6, PLD4, WIPF1, ENO1, TSPAN33, PEMT, CCT5, MMP14, FAM216A, TRIM27, IL6R, PRKD2, TSPO, ANAPC1, TMED3, C12orf75, SERPINB8, TOX4, ASGR2, INPP5D, CCDC57, EML2, LPCAT2, SCRN1, HEATR6,
SFT2D2, TMEM144, NAIP, RNF7, POTEF, PTGES2, MCRIP1, ZNF579, SLAMF1, CTNNBIP1, SCO2, PPARGC1B, SLC35F5, GPD2, UBA5, LSP1, RPL7, P3H1, PSD4, DCBLD1, NLRX1, OR2A7, BPNT2, TBXA2R, ALAS1,
PITPNM2, NOMO2, SLC39A13, VKORC1, ECHDC1, UPK3A, ARLN, MEF2C, ADORA3, DPP4, GIMAP2, PSMG3, ZNF154, PAICS, NEDD9, AFF3, DCANP1, NAA20, HEATR3, STK25, BAALC, GSTZ1, CEBPA, SNX10, DDAH1,
TNFRSF1B, WDR35, SVIL, MRI1, DOCK8, GCNT1, BCR, GSDMD, RECK, NSMF, FAM91A1, ZDHHC8, FLNA, GANAB, C19orf38, ZNF22, ATXN10, SEMA4F, VDAC1, TBC1D16, PKN3, TMEM35B, SLC35B4, TXNDC17, GALK1,
MEX3A, CD81, EVL, PLSCR1, LEF1, TMLHE, POLI, GTF2I, SERTM2, PPA2, SPIDR, ARHGDIA, CYBA, C12orf76, ZNF711, NAP1L3, EVI2A, ARHGAP22, AIF1, PLEK, PTPN18, CMTM4, RILPL2, LDLRAD2, PLGRKT,
ABCA2, NUDT18, JAM3, MSANTD3-TMEFF1, MICAL1, ARPC1B, SASH1, ABL2, RPL5, DACH1, FEZ2, ANKRD13D, DSC3, CLNS1A, PTPN6, TNFRSF10C, CDC14A, S100B, BTN2A1, SPNS3, KIF5B, TNIP3, BATF3, P2RY8, CALCRL,
CISD3, DUSP3, ANAPC5, TNFAIP2, PKN1, VPS72, NIPSNAP3B, BNIP2, MYL12A, KLHL23, ANXA3, UAP1, TRPV4, NUDT5, IGLL1, SNX18, TRPM2, GIPR, ZNF367, SLC6A20, TM9SF2, PVR, CASD1, ZFYVE16, DGKD,
FCGR2B, CBX2, ANO6, TNRC18, TUSC3, UNG, ERAP2, MGMT, BRAT1, CPNE2, SDHD, PPM1F, SUSD3, PREX1, DZIP1L, PTPRA, MS4A3, NOD2, CDH2, PLIN3, ARHGEF11, RGPD6, MEI4, GIPC1, LPAR6,
CHD4, PLD2, C19orf12, SGSM2, MRPL1, PICK1, TRAM1L1, SLC6A4, LSM2, NAAA, IRAG1, IKZF2, GALE, SDCCAG8, CD180, CSF2RB, UQCC1, MDFI, HNRNPA1, KCNA5, APPL1, DCHS1, RHBDF2, SETD3, CD200R1L,
TMEM67, S1PR1, RPL37A, GLIPR1, NME1, GPR137B, WDR1, EVA1B, DNMT3A, TBCK, ACTR1B, FBXO41, SELENON, CBL, UBE2J1, CUEDC2, CSF1R, SH3RF1, GCNT2, MAPKAPK3, ZNF710, EMILIN1, LMBR1, IL16, DGKA,
FSTL1, KCNQ5, CES1, DELE1, LACC1, RNF125, HRH2, PIK3R5, TLR4, TMEM160, ZBTB47, BEND4, ARHGAP31, INSL3, RAB8A, CCDC88A, ALDH7A1, FBLN1, CEBPE, SEPTIN9, ATP5F1A, TLR6, ZNF160, DIP2B, PRKCZ,
TSPAN15, GCA, TMEM243, TEP1, SCN4B, LIMA1, FMNL1, ADGRG5, MACROD1, CASP4, LFNG, ARHGAP9, ZNF587B, PLOD1, NIPSNAP1, PHACTR1, LAMP5, SYNE1, GOLGA8A, ERGIC1, ZC3HAV1L, ADGRL3, IL9R, ASB9, COX7C,
GPC6, PRORP, DDX39B, HHEX, RIPK2, THEM4, PIP4P2, IL2RG, ENAH, TXNDC12, CDC123, CORO2A, RPS2, NID1, EPHB4, HOXA9, CS, MINDY2, MAP3K5, CERS6, SARS2, DOK2, SLC25A19, PAQR8, GRK2,
FKTN, HIBCH, PEX6, ZNF660, MAP3K21, GPR162, LIMK1, AKT3, PLXNB2, C1RL, CASP7, GSAP, RNF141, ITPRIPL1, TMEM102, TMEM184B, POGLUT2, PGGT1B, CTDSPL2, QPCTL, HDGFL2, CDH26, GIMAP4, GNB1, RNF135,
HNMT, RAB15, KDM1A, EVI2B, TLNRD1, NLRC3, KCNAB2, PXDN, TNFAIP8, SIGLEC10, HOXB7, FNBP1, NBDY, SCAPER, ZBED4, MGAT4A, MANEA, PCYOX1, ZDHHC18, MRPL41, HOMER1, TMEM100, SEPTIN11, TMEM107, HLA-DRB5,
RIN3, NABP1, FAIM, SSH1, UNC93B1, KLHL5, IVD, RRBP1, SMARCA4, SLC16A3, TPM3, PSPH, CCR5, NME3, SSH2, ABCC1, CHMP6, DUS2, RPL19, KLHL36, UST, RPL13A, MAML3, SLC12A2, DIS3L,
CHST13, SRPK2, HLA-E, APH1A, SRMS, SET, VSIR, RAVER2, NR1H3, PDE4DIP, GRB2, EXOG, F2RL1, CD1C, LIN7A, PRKD3, ANKRD28, JAML, SV2A, PACS1, MEX3C, WDR3, CCR6, CTNNB1, PTPN22,
FAM168A, VASP, MGST2, CKM, SLPI, KCNK5, BID, AKNA, PCDHB2, DNTTIP1, CD86, CCNB1IP1, PLD3, ATP8B4, FCHO1, ITPR2, RPS5, PTPN13, ANKRD6, PDE6B, HMGN3, POGK, CCL20, FGFRL1, SLC44A1,
BAIAP2, HLA-DMA, MFSD2A, NCKAP1L, DNAJC10, RPAP1, SLC39A10, FKBP11, HS3ST3B1, CD93, HRC, SLC4A11, CASP8, ZDHHC24, ATXN7L3B, TMEM123, KIF21B, CASP1, TLE5, DTX4, BACC1, FKBP10, TATDN1, SPATA20, KLHL2,
EIF4A1, BMP1, HSH2D, NSMAF, NCKAP5, YWHAZ, ADO, CD24, XRN2, ZNF93, UHRF1, MAP3K1, BRSK1, KCNQ3, NIN, DCTPP1, QRSL1, DNM1, HINT3, DENND3, DPYSL3, EEA1, RPA4, XPNPEP1, TOMM40,
WWC2, VIPR1, ETS2, MRPS27, ITGAL, ITGAX, ETS1, PWWP2B, KCNA6, IGFBP2, HNRNPC, KCTD12, GALNT1, GORAB, DMAC1, GMPR2, ZNF30, TRH, P2RY13, DOK7, PTGFRN, ORAI2, CERK, NDUFS7, CRELD2,
ZNF626, ATP5MC2, PLEKHA2, TEX264, GRAMD4, EHD4, RCBTB2, ZEB2, CBX1, KAZN, NT5C3B, LRRC25, LIMK2, MAP4K2, GALNT12, FABP5, LUZP1, CABLES1, EDEM2, MAD1L1, RAB29, POMT1, PPP2R1A, GPR88, NLRP3,
ALOX5AP, CD48, PEA15, DEF6, ECSCR, DISC1, NAT14, PARP8, FXYD2, TPM2, FES, ZNF483, DNMT3B, NFATC4, CNPY3, LPP, GRAMD1B, CPT2, ALDH9A1, DCPH1, HLA-DPA1, ERO1A, IKBKE, EIF4G3, MOCS1,
NPEPL1, CCDC50, LGALS9, CKLF-CMTM1, CCR2, ISYNA1, DENR, CLEC10A, FZD6, ULK2, MACROH2A2, IARS2, CHST7, RBFOX2, SHANK3, ZBED1, UBE2D1, OSTC, HEG1, ARMH1, CD300A, SPIRE1, DPYSL2, MRPS35, REPIN1,
MTAP, RFLNB, JPH1, CLSTN1, NMNAT1, PRMT2, IL27RA, PTPN1, IGSF6, ARID5A, MLKL, MSRB2, SLC25A10, RPL15, CRYBG3, TCAF1, NUDCD1, PACSIN3, SLC7A6, IL17RA, MOB1A, STN1, CHST14, ANGPT1, ATP5PB,
LMNB1, BBS2, POLR1B, CNDP2, FBXL12, ZNF883, KPNB1, ANXA11, M1AP, TTC9, SNX7, OPN3, IGFLR1, DHCR24, GSTK1, SLC17A9, ACOT4, LONRF1, EFTUD2, ACSF2, PRRC2B, ACP6, IFNGR1, TPD52, GYS1,
STAT4, TNFRSF13C, ARAP2, EHMT2, RTN1, ATP10A, CAPRIN1, PTK7, TMSB10, ABHD8, ITGB7, TBKBP1, C16orf54, MRPL4, CSF2RA, DARS1, EIF4H, TESMIN, PLPP7, PPFIBP1, LRIG1, ARRB1, LOXL1, NRXN2, EML3,
SH3BGRL3, CD53, UBXN2B, TMEM51, KLHL25, SETD7, C1QBP, NDUFB8, PTGER4, GALM, CD1B, ANKRD44, TRIM6-TRIM34, PELI1, CSK, TMED5, MAGEF1, UGT1A6, DUSP7, QTRT2, NCOA3, TNNT1, SYT17, EXTL2, THBS1,
CFH, TRAPPC6A, CD320, TRAF1, AURKAIP1, KCNJ8, LOXL3, TOR4A, TWF2, LRRC27, PANX1, STYXL1, DPPA4, HSPD1, NCKIPSD, PTPRE, SIRPA, ARHGAP27, CCDC106, IFNGR2, NTAQ1, PYCARD, GPR20, PACC1, APAF1,
DNAJC18, PTDSS1, DENND6B, IMPDH1, MDH2, FAM174B, SLC25A3, TM2D2, SH3BP2, ADAT3, SEMA4C, KCTD17, CRIP3, SLC16A5, PARVG, BDH2, MEGF6, GDAP1, CDH5, SLC29A2, AP3M1, TAGAP, ATG16L2, HYAL2, ZNF428,
BASP1, P2RY6, CALM1, TBXAS1, TRIM38, STON1, USP46, QRFP, SMURF2, RPP25, SULF2, AJUBA, PLEKHO2, PPP1R18, ZNF714, NOTCH1, CD1D, ACTN1, LPGAT1, ADGRE5, LY6E, MYO1F, PDLIM2, MYH9, STBD1,
BCL2, NEMP2, RAB39A, SLC5A6, PALD1, SELL, LRFN1, ZNF641, TMEM121B, SSBP4, HSD17B11, ACAA1, TM9SF1, MX1, CARD9, HAAO, TBCB, UBTD2, CDCA7, SYK, RAB40C, TMEM97, DTD2, KIF1B, SEMA6B,
GHDC, PIK3CB, MMP9, CD300C, GABBR1, SNX14, IFI35, PFKL, TCTN1, PPM1M, PPIF, DHRS7, MOB3A, TEAD4, OSTF1, SLC75A1, IGFBP6, CHSY1, KCTD15, DUSP22, ICAM3, AOAH, RMND1, DNAAF2, GK,
FDFT1, SLC4A7, MRPL30, P2RY2, PXMP2, RABEPK, NDUFB5, POGLUT3, SRGAP2, LRATD2, PDIA6, CX3CR1, MATK, PGM1, TUBA1A, HMGCR, ATP6V1G2, SGK3, PRMT7, AGO1, MZT2A, ACP3, TMSB15C, STK4, XKR8,
PLA2G3, S100A9, RBMS1, SEPHS1, DPY19L4, CST3, NDRG3, AFMID, HNRNPLL, COX18, GTF2E2, CRYZL1, ROCK2, ARHGAP30, FCGR2C, TRIM71, SPAG7, BAHCC1, MDK, SLC25A11, RAB31, GPR35, SLC38A1, PIERCE1, PUS7L,
ACTR2, DGLUCY, NRM, CYP2S1, WAS, CHMP7, PHB2, ADAM10, TLE3, SLC2A4RG, NXN, ZNF320, AHCY, LIMD1, NSD1, PRRX2, WASHC4, RAP1B, WDR77, AP3B1, GNG7, NDST1, HOMER2, RASA4, MCCC2,
ZNF573, P2RX4, PTPRC, RYK, ARL11, FGD4, GUCY1A1, N4BP2L1, UBE2W, TIFAB, PIGB, MRPL11, ETV6, DSE, GPSM3, PEX11A, MRPS2, RPS15, ARFGEF1, RAB3D, HDHD5, RGS19, SPI1, JDP2, RBM47,
PLXDC2, CGAS, TSHZ1, GAS6, PHGDH, XPO1, RCN3, SDK1, SLC35F3, FBXL19, CFAP20, CYSLTR1, MPZL3, NUCKS1, EARS2, KCTD11, SLC19A1, ROCK1, RFX8, APBA2, SEC23A, FOXN3, PLB1, CCR1, SEC11A,
C1QTNF4, TCIRG1, SNN, LDHB, FMO4, CPNE3, ANP32A, CAPZA1, JAG2, RPN2, CNRIP1, MAP4, CEP170, TRMT9B, NR2F6, TMEM129, PRDX3, CYB5B, HPCAL1, NPM3, CDK6, MXRA7, C20orf96, NOTCH2, LNPEP,
CLINT1, GNPNAT1, ATP2A2, FCHSD2, CEP55, ITPA, DTX2, FYB1, PAGR1, DCTN1, MEAK7, CPSF1, FAM114A1, TRAPPC12, ZFP14, CCT4, ORAI1, ATP5F1C, ERMP1, RNASET2, CD4, UBE2E1, AGXT, PIK3AP1, GSPT2,
TRPC5OS, GOLGA8N, TPK1, AKT1, GTPBP3, NUDT3, LTBR, IPO5, FBXO6, SLC18A1, ACAA2, PPP1CC, RIN1, SERPINB1, EVC2, BAK1, FAM171B, SPINDOC, PCCA, CDC42EP5, CD163L1, BLMH, GPSM1, ZNF675, CHKA,
ADSS2, SLC7A8, ECHS1, ITPK1, NQO1, TMBIM4, RBPJ, SGSM3, OGFRL1, TTC5, PTPMT1, MARCKSL1, CELF2, ARPC5, LRP3, EFNA4, CEBPD, VPS36, SYTL1, DOK4, CAMK2G, FBLN2, ZNF114, RMDN1, SCN9A,
DOCK2, HSD17B12, LSM4, ANKRD10, TFEC, TOP2B, PLCB2, B3GALNT2, ANKRD46, CARD11, STMN3, ZBTB46, GALNT15, MAGED1, CMTM6, PDE1B, MYO9B, TFCP2L1, TNFRSF1A, TPCN2, SH3BGRL, AMN, LEPROTL1, PLA2G15, CYTH4,
NCR3, ACAD10, SNRPA, RPS23, KCNMB4, LRRC61, ADAM28, ENTPD1, IMPA2, MACF1, EGR1, MYCBP2, HIP1, LRRFIP1, SLCO4C1, SEC24D, BTBD2, LPAR2, B3GALT6, MPEG1, ST8SIA4, RAB27A, DAPP1, PIP4K2B, TMEM229B,
N4BP2, SHROOM1, PRMT2IP, DOP1B, ZDHHC20, GRK3, PGLS, RASGRP2, GAA, MEST, ATP8A1, IFT57, FKBP14, GPRC5B, CAMKK2, GPA33, GLO1, LAMC1, ADGRA3, BRI3BP, SINHCAF, KCTD10, MPP2, SELENOH, FOCAD,
SLC27A4, RBBP9, IGFBP7, OXA1L, LYPLA1, KCNE3, TMTC4, MLEC, STARD7, ZNF629, COQ5, INPPL1, SLC12A9, CHRNA5, EXOC4, FOS, NDN, ARPC3, PLA2G4A, HSBP1, OLIG1, CAP1, MEGF8, RTKN2, ZNF74,
ARL8A, IQCJ-SCHIP1, RNPEP, ANKRD33B, GDNF, FAM162A, POLD1, SRSF9, CNTRL, TP53I13, MAN2B1, HAUS4, AGO4, SLC25A29, LPCAT1, XXYLT1, SLCO1B1, RPS6, ZYX, ARHGAP45, SLC23A1, LRP8, ENPP5, ARHGAP26, CNN2,
USP40, KL, GPX1, DNAJC12, FOSB, ADAMTS12, NRP1, HLA-DMB, HOXA10, RIMBP3, TMCC1, ARHGEF1, LRG1, GPR174, GGT5, PEBP1, IRAK3, TAPBP, STARD3NL, TIMCC, DPY19L3, ZMYM4, ARK2C, ZNF683, SLC19A3,
ARF3, TTLL10, TLE6, PCDHB11, SEMA4D, ZDHHC4, BLTP2, RTL6, SND1, ITGAV, SLAMF7, UQCRC1, RPS3, ARRDC1, ZBTB16, TTR, CCT7, EPHB2, TRIM26, RANBP1, DBNL, FIBP, STIMATE, FGD2, QPRT,
TYROBP, SPNS1, HVCN1, MRPS34, TMT1B, CTSH, SGPL1, FCGR1A, NPM1, P2RY12, BICD2, SMARCB1, AP1S1, TPGS1, MED20, TGDS, HDAC1, SSR1, CD302, ABL1, DFFB, ABCC10, PIP5K1A, SMAD6, RPS9,
APOBR, NMRAL1, MTA3, DIPK1B, IFT140, SLC25A24, GAMT, CUL7, HMGN1, TMEM184C, NKG7, TMEM87A, AK2, ASPHD2, RNF170, SMIM30, SIGIRR, IL32, RPL26, PTTG1IP, FCGR2A, IRF8, CD244, EEF1G, ITGAM,
RAB43, FMO5, ITGB2, FGL2, GRHPR, GNPTAB, ADSS1, UNC13D, TMEM161A, TFEB, UNC5C, PDSS1, ZNF496, PDIA3, RNF130, RIN2, MTCL2, PSMB8, RPL17-C18orf32, APOC2, MYO1G, CPXM1, TRAF3IP2, ACAP1, PTAFR,
C5orf15, P4HA1, IBTK, MKRN2, WDFY2, TMEM87B, LMNB2, C4orf46, NOD1, NRIP1, GJD3, PSMB10, ACTG1, SLC38A10, TNFRSF4, CDC42SE1, GAS7, MPZL2, TET2, RHOQ, IDH3A, NME2, PPIB

Down-regulated or lower (735):
ABAT, ABCA7, ABCB10, ABCC5, ABHD3, ABHD4, ABHD5, ACAP3, ACHE, ACKR1, ACSL6, ACTBL2, ACTL6B, ADAM7, ADCY10, ADD1, ADD2, ADIPOR1, ADIPOR2, AEN, AFTPH, AGER, AGO2, AHSP, AIDA,
AIFM2, AIRIM, AK1, AK7, ALAD, ALLC, AMFR, AMMECR1, AMPD1, ANK1, ANKH, ANKLE1, ANKRD12, ANKRD18A, ANKRD18B, ANKRD33, ANO1, AP2B1, AP5Z1, APPL2, AQP3, AQP8, ARG2, ARHGAP23, ARHGAP5,
ARHGAP8, ARK2N, ARMH4, ART4, ARVCF, ASAP1, ASB1, ASB15, ASF1A, ASH2L, ASNS, ASXL1, ATF4, ATG4A, ATP1B2, ATP5F1E, ATP6V0E1, ATP7A, ATXN2, BAIAP3, BBC3, BBIP1, BCL6, BEST3, BEX2,
BLOC1S2, BLVRB, BPGM, BPIFC, BRD2, BRF2, BROX, BRPF3, BSDC1, BSN, BTRC, BUD31, C10orf88, C11orf86, C1orf52, C20orf202, C22orf31, C6orf89, CA3, CA8, CALCOCO2, CASC3, CASQ2, CBLL1, CCDC144A,
CCDC186, CCNDBP1, CD247, CD2AP, CDC16, CDC27, CDC42BPA, CDC42EP4, CDK11B, CDKN2B, CDYL, CELF3, CEMP1, CENATAC, CFAP251, CFAP53, CFAP58, CHAC1, CHST2, CIART, CIDEC, CISH, CLCN2, CLCN3, CLK3,
CLK4, CMAS, CMPK2, CNNM2, CNOT6, COL6A5, COMMD3-BMI1, CORO1C, CPOX, CR1L, CR2, CRB1, CREBRF, CREBZF, CREG1, CRTAC1, CRY1, CRYM, CSPP1, CTBP2, CTIF, CTNNAL1, CTSE, CTSL, CTTN,
CUL4A, CWC25, CYB5A, CYP3A5, DAAM1, DCAF11, DCAF6, DCLRE1B, DCUN1D4, DDB2, DDHD1, DDI2, DDIT3, DDX3X, DGKH, DHRS13, DLG5, DMWD, DNAI2, DNAJA4, DNAJB9, DNAJC6, DNASE2, DOCK9, DPF3,
DPH3, DRC1, DRC11L, DUSP28, DYNC1LI2, DYNLL2, DYRK3, E2F4, EGFL8, ELL2, ELL3, ELMO3, EPC1, EPG5, EPN2, EPOR, ERC2, ERMAP, ERN1, EXOC8, EZH1, EZH2, FAH, FAIM2, FAM117A,
FAM184A, FAM193B, FAM20B, FAM222A, FAM229A, FAM53B, FAXDC2, FBH1, FBXL3, FBXO31, FBXW7, FECH, FGF19, FGF8, FITM1, FKBPL, FLCN, FMR1NB, FNDC7, FNIP1, FOXE1, FOXO4, FRRS1L, FTCD, FTH1,
FUT1, FXYD4, FZD5, GABPB2, GABRR1, GADD45A, GADD45G, GALNT10, GARS1, GAS2L1, GATA1, GATA5, GCC1, GCC2, GCLM, GDF15, GDF2, GDPD5, GET3, GFUS, GIGYF1, GKAP1, GNG2, GNPTG, GOLGA4,
GOLGA6L9, GOLT1A, GPATCH3, GPR15LG, GPS2, GRAP2, GRHL1, GRTP1, GSDMB, GSK3A, GTPBP1, GULP1, GYPB, GYPC, GYPE, H1-0, H2BK1, HAGH, HARBI1, HBE1, HBG2, HBP1, HBS1L, HBZ, HDAC5,
HDAC6, HECTD3, HEMGN, HEPACAM2, HES6, HIGD1A, HIPK1, HKDC1, HLTF, HMBS, HMGB2, HMOX1, HNF1A, HPS4, HRH3, HSF1, HTATIP2, HTRA2, HYPK, IARS1, ICAM4, IDS, IFITM10, IGF2R, IKBKG,
IKZF5, IL15RA, IL18BP, IL40, ILKAP, ILRUN, INO80B, INPP5K, IQSEC1, IQUB, ITGB5, JARID2, JMJD6, JMY, KANSL1, KANSL1L, KAT2B, KATNAL1, KAZALD1, KCMF1, KCNJ6, KCNN4, KCNQ4, KCTD20, KCTD7,
KDM4C, KEL, KHDC4, KIAA0319, KIAA1586, KIF20B, KIF5A, KLF1, KLF13, KLF9, KLHDC8A, KLHDC8B, KLHL21, KLHL24, KMT5A, KRT17, LANCL3, LARP4, LCOR, LDB2, LEPROT, LGR4, LMTK2, LNPK, LONRF2,
LONRF3, LRIT2, LRP12, LRRC2, LRRTM2, LUC7L3, LXN, LY6G5B, LYSMD4, MAFG, MAGI1, MAMDC4, MAMLD1, MAN2A2, MANSC1, MAP1LC3B, MAPRE3, MARCHF2, MARCHF3, MARK3, MARS1, MBD1, MBL2, MBOAT2, MCOLN1,
MDM2, MECP2, MFAP3L, MFHAS1, MFN1, MFSD2B, MGST3, MICAL3, MICALL2, MIER3, MIGA2, MIMS2, MINDY4, MINPP1, MKLN1, MLXIP, MOCOS, MORC3, MOSPD1, MPC2, MRAP2, MRNIP, MTMR12, MTURN, MXI1,
MYH10, MYL4, MYO1H, NADK2, NAPEPLD, NAPSA, NBAS, NCEH1, NCOA1, NDOR1, NDRG4, NEB, NEDD4L, NFIA, NFKBIB, NHLRC4, NIM1K, NKX6-3, NMNAT3, NPC1L1, NPIPB5, NR1D1, NR1D2, NR2C2, NUDT4,
NUDT4B, NXF1, NXPE2, OAT, ODAD4, OPTN, OR52A1, OR52A5, OR5AU1, OR5K2, OSBP2, OTUD5, PA2G4, PABIR1, PAGE2, PAIP2B, PANX2, PAQR9, PARD3, PCARE, PCDH1, PCF11, PCSK7, PDIK1L, PGC,
PGF, PGLYRP3, PGLYRP4, PGPEP1L, PGRMC2, PHF1, PHOSPHO1, PICALM, PIGQ, PIGU, PIP4K2C, PIP4P1, PIP5K1B, PIP5KL1, PKDREJ, PKLR, PKMYT1, PLA2G4C, PLEK2, PLEKHA4, PLEKHH2, PLEKHH3, PLGLB1, PLXNA2, PNPLA8,
PNRC2, POLH, POLR2A, PPARA, PPM1D, PPOX, PPP1R15A, PPP1R3B, PPP2R2C, PPT2, PRAF2, PRDM11, PRDX2, PRELID3B, PRICKLE1, PRKAB1, PROX1, PRXL2A, PSMD9, PSME1, PTP4A2, RAB11FIP1, RAB22A, RAB3IP, RAB6B,
RABGAP1L, RAD23A, RAD9A, RAET1L, RAP1GAP, RBM15, RCL1, REM2, RETREG3, REV3L, REXO2, RFESD, RGS6, RGS9BP, RHAG, RHBDD1, RHCE, RHD, RIPOR3, RMC1, RMDN3, RNF123, RNF138, RNF145, RNF217,
RNF5, RORA, RPL36AL, RPS27L, RRAGC, RRP8, RSAD2, RSPH9, RSRP1, RTN4, RTP3, RUNX1T1, SACK1A, SAFB2, SAR1B, SAV1, SCAF4, SCFD1, SDSL, SECISBP2, SEL1L3, SELENBP1, SENP6, SERINC1, SESN1,
SETD1A, SGIP1, SH3BGRL2, SHISA7, SHLD1, SLC11A2, SLC13A4, SLC18B1, SLC20A1, SLC23A3, SLC25A18, SLC25A21, SLC25A38, SLC29A1, SLC30A1, SLC30A10, SLC38A2, SLC39A8, SLC3A2, SLC41A1, SLC43A1, SLC48A1, SLC66A1, SLC6A8, SLC6A9,
SLC7A1, SLC7A11, SLFN14, SMC4, SMIM1, SMIM29, SMIM38, SMIM43, SMIM5, SNX22, SNX31, SOFU1, SPATA13, SPATA31G1, SPATA9, SPECC1, SPHK1, SPRED3, SPSB3, SPTB, SQSTM1, SRRM2, SRSF8, SSX2IP, ST6GALNAC1,
ST6GALNAC4, STAG2, STEAP3, STK17A, STRADB, STRN3, STX18, STX1A, STX2, SUPT4H1, SUPT5H, SYCP3, SYDE2, SYF2, SYNE3, SYNJ1, TAC4, TADA2B, TAL1, TANC2, TANGO2, TARS1, TAS1R3, TBC1D15, TBC1D17,
TBC1D23, TBC1D25, TBPL1, TCF20, TENM1, TF, TFDP1, TFR2, TFRC, TGM2, TJP1, TJP2, TLCD4, TLCD4-RWDD3, TM9SF3, TMBIM1, TMEM165, TMEM233, TMEM248, TMEM64, TMEM9B, TMOD1, TMPRSS4, TNNI3, TNRC6C,
TOX4, TP53BP2, TPM1, TPRA1, TPRG1L, TPTE2, TRAK2, TREML2, TRIB3, TRIM10, TRIM15, TRIM33, TRPV5, TSC22D2, TSGA10, TSKU, TSPAN13, TSPAN14, TSPAN17, TSPAN19, TSPAN32, TSPAN5, TSPO2, TTC21A, TTLL12,
TTLL7, TUBG1, TUFT1, TVP23B, TXNDC16, TXNL1, TXNRD1, UBAC1, UBE2B, UBE2Q1, UBE2V1, UBL4A, UBXN1, UCP2, UFD1, UHMK1, UNKL, UPF2, UROD, UROS, USP24, USP32, USP6NL, VBP1, VIL1,
VSIG2, VWA5B2, WBP4, WDR13, WDR45, WDR59, WRN, WWC3, XIAP, XK, YBX2, YIPF6, YPEL3, YWHAH, ZBTB43, ZCCHC14, ZCCHC7, ZCCHC8, ZDHHC2, ZFPL1, ZFTA, ZFYVE1, ZFYVE27, ZMAT2, ZNF143,
ZNF148, ZNF165, ZNF273, ZNF451, ZNF507, ZNF639, ZNF79, ZNF805, ZPR1, ZSCAN22

Gene list: GSE176008 0 V 1 AZACITIDINE HUMAN
Study: GSE176008
